# Human CD4+lyphocytes 40 years vs 52 years GSE62373 aging:158

Organism: Homo sapiens
Source: Enrichr library Aging Perturbations from GEO
Set type: genes differentially expressed between older and younger samples
Resource: http://www.ncbi.nlm.nih.gov/geo/

Up-regulated or higher (287):
EZH1, HSPA1A, PRF1, CYSLTR1, CXCL1, KHSRP, NOLC1, TUBB4B, LOC283070, EZR, TUBB, ACTN4, SLC33A2, IL6, PIP5K1A, ZBTB48, HDGFL3, IGFL3, FIBCD1, M6PR, HGS, OR51T1, STOM, IL18RAP, CHPT1,
CAMTA1, CFDP1, SIPA1L3, R3HCC1, DTX3L, SLC75A1, ANXA2, PRELID3B, DDX43, RHOB, COL1A1, RABAC1, GRAMD1A, CHCHD4, RIMS4, ZNF772, NDUFB5, EPSTI1, LRRC32, AARS2, CCL20, CPSF1, TXNIP, ACTA2, XPOT,
TPI1P2, TUBA4A, TUBB2A, MVB12A, USH1G, AARS1, TUBA1C, OR52D1, PDSS2, LRFN3, FGFBP2, LARS1, PHF23, PIGQ, PRR14, DEFB125, FDPS, UNC13B, ADAM7, OSGEP, SBDSP1, RGPD2, TLN1, GBP1, ZNF358,
RNF213, REEP4, AIM2, GZMB, PMAIP1, CNDP2, KY, SOX8, ZFP36L2, TMEM140, EPYC, SNAPIN, ALDH18A1, ADTRP, CIAO3, JAML, SLC39A13, CBR1, NUP58, KDELR2, PSORS1C1, TEX261, IL17C, NOP16, TGFBR3,
PHLDB1, SHFL, THEM6, IGSF8, CLDND1, STRN3, NMRK1, YPEL4, LIX1L, CTU1, PITPNA, SLC25A22, ZNF8, RPA2, VSX2, GZMA, GIMAP4, VAX2, RIPOR3, LENG1, PTPRC, PPP2R5C, CADM1, CD40LG, PBX2,
CELA3B, PAM, GLIPR1L2, EIF5B, TIGIT, ACTRT1, PPA1, HOXB1, VPS37D, ZFAND2A, S100A2, JOSD1, ACAD9, ZHX2, RNF167, RASSF7, NT5C, OR1L8, AP2B1, RAB40C, SMG1P5, VWA7, RGMA, GRAP2, FAM50A,
HEATR1, ADRA1D, FASLG, ICAM2, SLC9D1, TRIM49, RPL7A, SELENOW, TARP, DEFB123, ZNF777, OASL, GSDMD, HLA-G, CNTNAP1, MAS1, GJB2, TMEM79, CLECL1, IMPA1, SLC25A19, CTNNAL1, FOSB, B3GNT2, HSPA6,
PPP1R14A, G3BP1, FANCE, CST7, PDCL3, DLG1, YWHAH, GZMH, MOB3A, DPYSL4, PPP1R16A, GNLY, AEN, MRPS26, ZNF683, ARPC1B, IL1A, YIF1A, NBEAL2, ITGA2, SOX13, ISG20, RNF181, KRT23, CACNB3,
TRIM27, SYTL5, LRP2BP, ARAF, LDLR, CAND2, HOXA6, IER2, PPIAL4A, PHLDA1, ZMIZ2, CDC37, HECTD3, TP53I13, RND2, TIMM10, FZD10, MX1, PRKX, PPOX, PASK, PRXL2C, SWT1, CD53, TASOR,
ERI3, S100A1, COL20A1, ELMOD3, ASH1L, SLC7A5, CHMP4A, MDFIC, GALNT14, OR1G1, SH3GL1, CCNP, SPRYD3, SPRR4, NABP1, RGS1, CDC42EP3, NSG2, YARS2, GZMK, PSMB9, SPSB2, HSPA1B, PROK2, TFCP2,
DCAKD, BLVRA, FNTA, IGF2BP1, AK1, FKBP4, SLC16A2, DUSP2, MLH3, FMO2, B3GNT3, TMEM150A, ACOD1, CEACAM22P, TNF, KRT9, PCED1B, CAPN1, TNFRSF4, ZNF264, HSPB1, PHACTR2, IL2RA, CRIPT, GSK3A,
EOMES, NNMT, PRR5L, INTS1, MAP2K2, CCR4, ESM1, LOC100419583, ZBBX, LRRC46, RP1L1, STK25

Down-regulated or lower (313):
ABCA1, ABCB10, ABCC3, ACAD11, ACKR3, ADAMDEC1, ADAP2, AHI1, AHNAK, AIF1, ALCAM, ALDH2, ALS2, ANPEP, APBA2, ARHGAP10, ARHGAP31, ARID3A, ARRDC5, ASGR1, ASPM, B4GALT1, BASP1, BBS4, BCAR3,
BEX3, BIN3, BMPR2, BTK, C19orf38, C5AR1, C6orf120, CA2, CA5B, CBX4, CCL2, CCR1, CCT6B, CD14, CD300LF, CD33, CD93, CEBPA, CEBPD, CERS6, CHST15, CLEC4A, CLEC4D, CLEC7A, CORO1C,
COXFA4L3, CPVL, CRISPLD2, CRYZ, CSF1R, CSGALNACT1, CSNK1G2, CST3, CTSD, CTSH, CXorf65, CXXC5, CYBC1, CYP1B1, DAPK1, DBH, DHX32, DNAJC30, DORIP1, DPYSL2, DSTYK, DUS4L, DUSP19, DUSP6, ECHDC2,
ECHDC3, EDAR, EEIG2, EEPD1, EGR1, EMP1, ENG, EPB41L3, EPHX2, ERGIC1, ERLEC1, FAM117B, FAM171A1, FAM174B, FBP1, FBRSL1, FCER1G, FCGBP, FCGRT, FCHO1, FCN1, FHOD1, FKBP14, FLVCR2, FOLR3,
FOS, FUCA1, GAPT, GASK1B, GCA, GDPD5, GNB1L, GON7, GPCPD1, GPR84, GRINA, GRN, GSDME, GSTM3, GSTT1, GZMM, H1-0, H3-3B, HAVCR2, HBB, HCK, HLA-DMA, HLA-DMB, HLA-DPB1, HLA-DRA,
HLA-DRB3, HMOX1, HPSE, HTRA1, IDUA, IFITM3, IFNGR1, IFNGR2, IGFBP7, IL13RA1, INPP5E, INTS8, IRAK2, IRAK3, ITGAE, ITGAM, ITGAV, ITGB3BP, ITGB7, JADE2, JAM3, JARID2, KAT6A, KIAA0513, KIF11,
KPNA5, KRT72, KRT73, LAPTM4B, LAT2, LDHA, LGALS2, LHFPL2, LIAT1, LILRA2, LMO2, LOC154761, LPP, LRRC56, LRRFIP1, LSG1, LST1, LTBR, LY86, LYZ, LZTFL1, MAGT1, MANBA, MAP3K1, MAP3K7CL,
MCEMP1, MGRN1, MINPP1, MIOS, MN1, MOAP1, MOK, MPP1, MS4A6A, MS4A7, MT1E, MTMR11, MTMR6, MTSS1, MTX3, MXD1, MYBPC3, MYCBP2, MYL12A, NAPSA, NAPSB, NEK6, NFKBIE, NIPSNAP2, NME4,
NMT2, NOD2, NPIPA1, NR1D2, NR2C2, NRROS, NTPCR, NUP214, OAF, OLIG1, OLR1, PCSK5, PECAM1, PELP1, PGAP3, PGM2L1, PID1, PIP4P2, PKN2, PLAAT3, PLBD1, PLCG2, PLCL1, PLXDC2, PLXNB2,
POLR2J, PPFIBP2, PPP1R2, PRAG1, PRPF31, PTAFR, PTPN12, RAB31, RAB33A, RAD23B, RBM26, RBM47, RENBP, RFX2, RIN2, RNASE2, RNASE6, RNF138, RPL14, RRP12, RSPH3, RTL6, S100A12, S100A8, S100A9,
SCARB2, SCPEP1, SEC16A, SEC62, SEMA4A, SERPINE2, SESN1, SHTN1, SIGLEC10, SIPA1L2, SLC16A6, SLC22A4, SLC22A5, SLC25A37, SLC30A9, SLC35F2, SLC39A8, SLC49A4, SNORD14A, SPI1, SPINK1, SPRED1, SWAP70, SYK, TBC1D9,
TBXAS1, TECPR1, TGFBI, TIMP2, TLR1, TLR8, TMED7, TMEM119, TMEM51, TNS3, TOR3A, TOR4A, TOX2, TPMT, TPST1, TRMT61B, TSPAN14, TXNDC17, TYROBP, UCP2, USP19, UTS2, VAV1, VCAN, WASHC2A,
WDR73, WWC1, YBX3, YTHDF1, ZCCHC14, ZEB2, ZFHX3, ZMIZ1, ZNF181, ZNF195, ZNF385A, ZNF791, ZNF91

Study: GSE62373
